Gene set: Human Peritoneal Mesothelioma 25 years vs 66 years GSE17118 aging:360
Species: Homo sapiens
Database: Enrichr library Aging Perturbations from GEO
Study: GSE17118
Set type: genes differentially expressed between older and younger samples
Resource: http://www.ncbi.nlm.nih.gov/geo/

Up-regulated or higher (252):
PRPH, PPP2R2C, CRISP2, PLS1, TSPY3, OPTC, KRT5, TMEM130, SERPINB3, PLAC8, KCNG3, ABLIM2, REG1A, LEP, ARFGEF3, MTUS2, ITGBL1, TNNC1, ADGRG6, MRC1, MET, HAPLN1, SFRP5, SUSD2, TMEM45B,
LYZ, AKR1B10, WNT10A, OLR1, DSP, SAA1, C4BPA, MGC16025, LOC100996579, KLK1, ADGRL3, PDIA2, MGARP, SCG5, IGHA1, RETN, CSF2RA, RIPK4, WWC1, GPR143, NEBL, CBLN2, UPK1B, IGHV3-30, CDH22,
OVOL2, DEFB1, TGFB2, KRT17, LAMP5, FABP6, SAA4, SCNN1A, RSPO1, SERPINB7, COXFA4L2, TTTY15, WNT4, TENM2, FA2H, RHPN2, SLC15A2, ECEL1, CEACAM8, RBP2, CDH1, CRIM1, GABRB1, S100A9, SYT4,
AGTR1, ATP6V0A4, LOC100505984, SCEL, HCN1, ANKRD22, SFRP2, CCL17, SMIM22, LETM2, LRP2, NNAT, CTSV, SFTA1P, PLIN1, MISP, NPNT, PGLYRP4, GRP, WNT2, IL18, XAGE2, GPM6A, ELF3, CTNND2,
SHROOM3, KRT16P3, COMP, C4BPB, EDIL3, EDN2, PRR15L, LRP11, PCP4, IGHV3-48, RSPO2, KASH5, KRT16, NOX1, VNN1, IGKV1D-8, RAPGEF5, KRT7, HLA-DRB6, COL2A1, PLCD3, CENPVL2, SMR3A, HSD3B2, CRB1,
PLLP, SPRR2D, PLA2G2A, PICSAR, RYR2, CYP26A1, KRT14, MYCN, L1TD1, NKAIN4, RBP1, KCNJ16, MMP11, TKTL1, HSD3B1, DSCAML1, NMU, LRATD2, FBP1, TNNT2, FAM3B, SAA3P, KRT8P41, VLDLR-AS1, NPR3,
TLR8-AS1, ITLN2, SERPINB4, ART4, C2orf15, LHFPL4, COL11A1, KRT19P2, MMP7, CIDEA, CDH12, LAMB3, EPPK1, EPYC, MATN3, BTNL8, STAC2, IGKV2-24, LINC00165, KLRG2, KCNQ2, INSYN2A, CCL11, SIM2, SAA2,
KRT6C, MMP12, PCSK9, KDF1, SULT1E1, LVRN, TCN1, C19orf33, MAL2, AGR2, IGKV3-20, FPR2, KRT6A, CSMD3, APOD, RPS4Y1, COL10A1, LINC00707, PPL, S100A7, KRT33A, S100A8, LRRC15, EIF1AY, CXCL6,
KRT4, COL9A3, MSLN, SLC6A14, TUBAL3, TRIM29, IGLV@, NPY, KRT18P55, MUC16, HSD17B2, DOK7, LAMC2, PRSS2, AARD, CCDC178, TM4SF4, EPCIP, KRT8, KCTD4, LCN2, CYP4B1, CLIC5, SVOPL, KRT16P2,
CD177, CA9, IGFL2, LINC00479, CKMT1A, FGF9, LOC645321, ASPN, IL20RA, HHIP, AFAP1-AS1, MMP3, NHERF4, MCEMP1, CDH3, VWC2, S100P, ANXA3, PPP1R17, ALOX5AP, OMD, NPFFR2, SGPP2, EPCAM, SPINT1,
STAC, CRH

Down-regulated or lower (348):
SPATA13 RAI2 BTLA GALNT6 PSD4 DAPP1 CADM3 IRF8 PKHD1L1 EVA1C STAB2 CPA4 TMEM71 CD5L KRT1 PYHIN1 SERPINB2 SPANXD LINC00239 ACAP1 HBA2 VCAM1 CD48 DSG2 LRRN4
CD53 HSD17B6 TBC1D10C AQP10 GZMK NTS SLAMF1 LOC100422737 BRINP2 LTB CD3D P2RX5 HSPB3 DLGAP1 ADGRD1 GCSAM CD1C LINC00926 CD3G SERPING1 TRAF3IP3 ALPK2 OSR1 ENPP2 ITLN1
TRBV5-4 FAM153A WT1 KLRC3 CST7 GAPT HAS1 KDM5D DNASE1L3 FCRL5 HOOK1 CD247 FAM81B FAM151A JCHAIN KLK8 KCNK12 OCA2 PKD1L1-AS1 LGALS2 TSPOAP1-AS1 ITGAL KCNS1 IBSP TRAT1
EOMES LINC01133 CCL5 HBB DLGAP1-AS4 MAL CD37 IL7 BEAN1 RHOH RIPOR2 PAMR1 HKDC1 FCRL2 CYP3A4 HSF2BP ANKRD55 SUSD5 KBTBD8 CCL18 DSC2 CORO1A ADAMDEC1 TMC5 SIT1
ITK RNF32 MUC7 RARRES1 MS4A1 TYRP1 LIPH FCER2 KLK5 EGFL6 TREML2 FCMR CXCR5 TNFSF14 F5 CHIT1 SERPINA9 C4B SPOCD1 ADH1B CTSW PTPN7 CTSE NCF1 PRKCQ
LINC00892 DPYS HBG1 ZBED2 TNFRSF8 IL13RA2 FCER1A RASGRP2 CCL26 PRUNE2 CD28 CD180 CD244 FLJ31356 TESPA1 GABRA3 IKZF3 CCDC80 CXCL13 TNFRSF21 TM4SF1 SPINK2 XCL1 ITGAD LXN
BLK SPOCK1 TMEM156 ANGPTL7 FCRLA CCR7 SLC26A7 BIN2 BHLHE22 IL2RB SEPTIN1 GP1BA MYO3A IL2RG TNFSF11 ALDH1A3 CD19 EVI2B NDRG4 RGL4 SLC39A8 CD5 LY75 CLEC4M LINC00528
CHI3L1 TRPA1 TAGAP CD52 CD72 AADAC CMKLR2 C7 CP ETNPPL C3 CFAP57 CNR2 SPIC VTN GPR18 HSH2D UTS2 BFSP2 RNF157-AS1 GVINP1 TXLNGY TXK SLC47A2 IL7R
ZAP70 SPIB BCHE DPP4 AQP9 NIBAN3 CYP39A1 SELL TLR10 LAX1 FDCSP KLRF1 LOC619427 VAT1L PODN CD69 SGCG CA12 PLCXD3 SKAP1 CEMIP CFI MZB1 TCF7 KCNH8
PTPRC FCRL1 CGN CFB CLDN1 FGG CXCR6 HLA-DOB SBSPON CCL21 GCNT3 P2RY8 KEL BDKRB1 UBD KRT72 CR2 ADCYAP1 SEMA3E TPRG1 APOA1 IGHM PCK1 SERTM1 KLRB1
TDO2 AOX1 NCR3 LINC00314 SPDYE4 CXADR TARP KLK11 CLEC4G ATP2A3 CD96 KCNA4 KLRD1 BANK1 TIGIT ASTN1 SLC28A3 CD1E ADAMTS16 CNGB3 ADGRF4 MMRN1 PLAT TNFRSF17 RNF186
TAFA3 FCRL3 PRKCB GPR171 ARL14 STMN2 KRT19 DUSP8 PAEP IGLL1 C3P1 S1PR4 SLPI IGHG4 C2 ZNF831 STAP1 FYB1 IGFBP1 AADACL2 CLCA2 TCL1A PTPRCAP CCR6 KLRC4
CCL19 CD8B DENND2D TIMD4 UBASH3A LCK ENTHD1 LOC100507387 ITIH5 POU2AF1 CD22 HPR FAM30A SLAMF6 ARHGAP15 COL19A1 DACT2 CD79B C3AR1 TMPRSS3 FLT3 AICDA SIDT1 HTR2B ERICH5
KLRK1 GJB2 RGS13 DSC3 CXADRP3 SH2D1A CD160 SOD2 CHI3L2 RORC KLK7 HBA1 GKN1 CETP CYTIP PRG4 BMP2 PROCR SLC22A3 C12orf42 MGAT4C NCR1 BTNL3
